Gene list: GP9
Species: Homo sapiens
Database: Harmonizome dataset LINCS L1000 CMAP CRISPR Knockout Consensus Signatures
Description: glycoprotein IX (platelet). This gene encodes a small membrane glycoprotein found on the surface of human platelets. It forms a 1-to-1 noncovalent complex with glycoprotein Ib, a platelet surface membrane glycoprotein complex that functions as a receptor for von Willebrand factor. The complete receptor complex includes noncovalent association of the alpha and beta subunits with the protein encoded by this gene and platelet glycoprotein V. Defects in this gene are a cause of Bernard-Soulier syndrome, also known as giant platelet disease. These patients have unusually large platelets and have a clinical bleeding tendency. [provided by RefSeq, Oct 2008] (NCBI Entrez Gene Database, 2815)
Link: https://ncbi.nlm.nih.gov/gene/2815
Set type: gene perturbation
Association: gene-gene associations by differential expression of gene A following perturbation of gene B
Measurement: gene expression by L1000 assay

Increased expression (249):
MAGEA3, MEF2C, CA2, XIC, FABP4, GOLGA8A, IARS2, DNAJA3, MAGEA12, ADI1, FGFR3, ADIRF, HOPX, HMGCS2, HPGD, HHEX, LMO2, GSTM3, MELK, TACSTD2, CST3, SLC6A8, EEF1A2, DHRS2, ALCAM,
CLU, SYNM, ITGA6, C1orf115, TFPI, AMIGO2, QPRT, AQP1, BCAP31, FBXO21, RHOBTB3, TGFBR3, ENG, F13A1, MAGEA1, ZBTB16, MYBL1, TMSB15A, TMT1A, NHS, FGL2, S100P, RRM2, TGFB1, FOLR1,
CCNE2, ADAT1, KRT14, PDE2A, HSD17B2, CRIP2, SFRP1, SRPX, REEP1, PPARG, PKIA, MYOT, CHMP6, NDUFB4, EMP2, PHTF2, VCAM1, SCUBE2, CAV1, SLC20A1, SLC30A1, SMC1A, GPX3, WLS, FRZB,
CDKN2C, CD40, TSPO, SNX7, RAP2A, RAB29, MBOAT7, ARNT2, ESYT1, CLEC10A, CALHM2, HAT1, SPINK1, ZWINT, NT5E, FKBP4, KRT8, C7, LYPLA1, COL14A1, MAOB, TSPAN13, LEPROTL1, MPRIP, CLDN5,
LYPD1, PRKACB, MMRN1, RPA3, CTSA, NELL1, LAPTM4B, PSCA, PLK1, CD58, PRKD3, P2RY14, XPO6, AKR1C3, PMP22, A2M, PIEZO1, EPS8, NUPR1, PPP3CA, TSPAN4, GAREM1, SLC38A1, DYNLRB1, APOD,
SPINK2, PCK1, CYB5R1, SPARCL1, SULT1A1, TM9SF3, NEAT1, TMOD1, TSPAN7, MRTFB, FST, ESM1, C3, SH3BGRL, PNMA1, EHBP1L1, TMEM106C, GOLGA8H, TNNI2, MAGEB2, HAPLN1, CPE, IGF2BP3, CFH, TBC1D9,
HACD2, TCAP, MAGED2, CD96, ABCA8, TIAM1, GATA2, TOMM34, TECR, WWP2, EPHX1, UBL4A, VTCN1, TMED5, AKR7A2, CLEC2B, TUBG1, CCL19, ANKMY2, HPCAL1, GARRE1, CHN1, PEG3, LAMC1, SOX17,
TPM4, TMEM106B, MYBPC1, ITM2A, XK, HOXB7, SCRG1, CSRP2, NUSAP1, MT1M, PIP4K2C, DSP, PLPP1, PI4KA, AMDHD2, FABP1, MYL2, RDX, GRB14, CDIPT, RYR1, FAM162A, TFF3, COQ8A, LY6E,
LCP1, SLN, CXCL14, CISH, ATP6AP1, CX3CR1, ERBB2, L1CAM, LRRC17, BMI1, POLR2A, MXI1, C5orf15, BANP, ELF4, STXBP2, SDHA, TGFBR2, CLC, ESPL1, AQP3, PCGF3, MFHAS1, BHLHE41, CIB1,
RNF128, PRIM1, PIGP, UCP2, APOLD1, KLF5, TBC1D4, SERPINE2, NID1, SNCA, TPM3, MT3, FEZ2, NR2F1, CFD, UGT2B28, COLEC11, SIGMAR1, TACC3, ATAD2, NPY1R, RNF187, KRT17, GSTT2

Decreased expression (250):
RPS4Y1, IFITM1, CXCL8, CXCL1, TNC, FRS2, PTPRD, SIRT3, PRR7, MMP12, TUBB2B, CXCL5, IFITM3, NFKBIE, POSTN, TLR4, F12, PELI1, STK26, TNFSF10, UBE2L6, THBS1, CES1, MMP10, INHBA,
KDM5D, COL5A2, UFM1, CEMIP, THAP9-AS1, RTN2, TRIM22, FBN2, AHNAK2, MNAT1, CEACAM5, TRIP6, TUBB2A, NEBL, VCAN, SRC, DNAJB9, PCNA, PPP1R15A, SIX1, ZNF195, RUBCNL, EIF1AY, EDEM1, MUC4,
ABCA1, RELB, ARMCX1, IFITM2, LXN, MMP1, RCBTB2, SERPINF1, CFB, PGC, C5AR1, AUTS2, WIF1, PELI2, EPB41L3, MEN1, MX1, SNHG14, KBTBD11, FKBP11, KDELR3, ELL2, EREG, PCDH9, GNAS,
PSD3, CXCL3, SLC44A4, PLAU, H2AC6, PLAUR, NFE2L3, GAL, ZMYM2, NAMPT, STK38L, GPC4, REG1A, NRBF2, TNFAIP3, BSPRY, ANKRD28, LYRM4, MXRA5, SLC16A4, OLFML2A, SAT1, MSMB, SFTPB, RGS10,
DDX3Y, SPON1, SNAP25, ZNF22, RCBTB1, ARMCX2, ALDH1A3, SPOCK1, BCL2A1, AZI2, KIF2C, AGTPBP1, CREG1, DDX11, AMACR, GABARAPL1, GALNT14, CNTN1, DNAJC10, ALDH3A1, MCM2, TREM1, DNMT3B, MZB1, AQP9,
APOBEC3A, ADAMTS5, PGGHG, THEMIS2, CERS6, JMJD1C, CA11, ROBO1, GPX2, RSRC2, KCNJ2, SEC24D, CCND2, LPXN, TYMP, SULF1, BPHL, PLK2, KLF10, TMEM158, ADGRE1, FNDC3B, VEGFA, IL1RN, KRT6A,
KLF7, BASP1, RANBP2, COL11A1, SERPINB1, DDIT3, DBN1, ANXA2P2, JARID2, SCEL, SEC61B, RAB23, AZIN1, MAP9, GPR88, EYA1, CHP1, LAIR1, YBX3, CREB3L1, FNDC3A, GREM1, CEACAM1, BMPR1B, RHOQ,
FMO2, DNAJC7, CLPX, BACH1, TMC5, IRF9, RND1, ZNF277, KDM5A, ACTB, TRAPPC3, MDM2, CTSB, PLCB4, APOC1, APOL6, QDPR, CA14, BPIFA1, ISG20, UBE2D1, SINHCAF, SORBS2, ZNF281, CLNS1A,
ZFAND5, CELF2, PAQR3, DMAC2, RCAN1, GFPT2, ZNF614, LRRC59, SPRY2, INSM1, SLC5A6, FRMD4B, SHTN1, SIX3, HMGCS1, GSDME, LTA4H, ANXA3, COPS2, ST6GALNAC5, ARFGAP3, BAZ2B, NTS, KCNE4, ICA1,
MME, LTF, TAGLN2, ME3, CRABP1, GAS1, RARRES1, CALB1, NUCB2, CREB5, POU2AF1, CMAHP, TDO2, MXD1, SCGB1A1, CFAP20, PPIB, HLA-B, ALDH2, CASD1, IFI44L, SRSF5, CDK8, SSR3, MEX3C
